Organism: Homo sapiens
Source: Enrichr library LINCS L1000 Chem Pert
Set type: genes differentially expressed after treatment with a drug or compound
Resource: https://clue.io/

Up-regulated or higher (45):
AKAP13, ALDH6A1, ARHGEF18, ARID4B, ASB4, ASIC2, ATP2A3, C5, C6orf47, CACYBP, CALML4, CASP2, CASP6, CAV2, CCHCR1, CCL5, CD207, CEP85, CIRBP, CISD1, CLEC4A, DBP, DOCK6, DSG2, EGOT,
EHMT1, EP400, EPB41L1, ERG, ESR1, FUT9, GAPDH, HDLBP, HESX1, INF2, ING1, MNAT1, NAXD, NOTCH1, PDE4DIP, PGRMC1, RAI14, RSRP1, SBSPON, STUB1

Down-regulated or lower (17):
- DPY19L2P2 (DPY19L2 pseudogene 2)
- DNMT1 (DNA methyltransferase 1)
- CA5BP1 (carbonic anhydrase 5B pseudogene 1)
- CDKN2A (cyclin dependent kinase inhibitor 2A)
- EPHX2 (epoxide hydrolase 2)
- NRG1 (neuregulin 1)
- IMPG1 (interphotoreceptor matrix proteoglycan 1)
- DKK3 (dickkopf Wnt signaling pathway inhibitor 3)
- ZKSCAN5 (zinc finger with KRAB and SCAN domains 5)
- CTSS (cathepsin S)
- CYP3A43 (cytochrome P450 family 3 subfamily A member 43)
- KNOP1 (lysine rich nucleolar protein 1)
- GNL3L (G protein nucleolar 3 like)
- L1CAM (L1 cell adhesion molecule)
- IFNA14 (interferon alpha 14)
- DTNA (dystrobrevin alpha)
- PSG3 (pregnancy specific beta-1-glycoprotein 3)

Gene set: CPC019 VCAP 6H-BRD-K65904652-10.0
